Gene set: Sulfapyridine
Species: Homo sapiens
Database: Enrichr library LINCS L1000 Chem Pert Consensus Sigs
Set type: genes differentially expressed after treatment with a drug or compound
Resource: https://maayanlab.cloud/sigcom-lincs/#/Download

Up-regulated or higher (242):
ABL1, ACADM, ACTG2, ADAMTS5, ADGRE1, ADGRL3, ADIPOQ, ALDH1A2, ALDH1A3, ANK2, APEX1, APOD, ARHGEF6, ASF1B, ATAD2, ATP6V1D, BAD, BANK1, BIN1, BMP7, BNC2, BPHL, C1QTNF3, C1R, CA2,
CACNA1D, CADM1, CALB2, CAP2, CCN3, CCNA2, CDC25A, CDCA3, CDKN2C, CHL1, CIT, CLDN8, CNR1, COL15A1, COL3A1, CSRP2, CTNND2, CXCL12, CYC1, DDX17, DIO2, DLD, DMXL2, DNAJA3, DPP4,
DSC1, DSG1, E2F2, EFNA4, ELOVL5, EPB41L3, EPHA4, EPN2, EXOSC4, F13A1, FABP7, FBN1, FGF13, FGL2, FHL1, FLG, FLNC, FMO1, FOXF1, FOXM1, GAL, GALNT7, GAS1, GAS7, GBP1,
GLI2, GOLM1, GPM6A, GPR88, HELLS, HMG20B, HOMER3, HOPX, HOXB7, HOXC6, HSPB8, IFI16, IFRD2, IGF2BP3, IGFBP5, IKZF1, IL20RA, IL7R, IMPA2, KCTD12, KHDRBS3, KIF20A, KLHL41, KLK10, KLK2,
KLK3, KLK6, KLK8, KPNB1, KRT1, KRT10, KRT2, LAMA4, LEF1, LOXL2, LPAR1, LPCAT1, LRIG1, LRP2, MAGEA12, MATN2, MB, ME1, MEOX2, MREG, MRPS16, MSMB, MYBPC1, MYOT, NANOG,
NBPF10, NCAM1, NCAPG2, NEK7, NKX3-1, NLRP2, NOTCH2NLA, NPY, NR3C2, NRCAM, NRN1, NRP1, NUSAP1, OGN, P2RY14, P4HB, PACSIN2, PALMD, PARP2, PCSK5, PDAP1, PDE4B, PDLIM3, PDZD2, PDZK1,
PDZRN3, PEX11A, PGAM1, PILRB, PITX2, PLA2G2A, PLA2G7, PLAT, PLEKHA5, PLK1, PLP1, PLXDC1, PNMA2, POLE2, POU2AF1, PPP1R9A, PRKAR2B, PRKD1, PRKD3, PRR11, PRUNE2, PSMD3, PTCH1, PTHLH, PTPRD,
PTPRZ1, QKI, QPCT, RAPGEF4, RASGRP1, RBPMS, REEP1, RESF1, RGL1, RGS13, RHOBTB3, RPS6KA5, RRM2, S100A10, S100B, SASH1, SCGB1D2, SEMA6A, SFRP1, SGK1, SHOX2, SLC1A3, SLC25A6, SLC2A5, SLC38A1,
SLC4A4, SLIT2, SLN, SMPX, SNX10, SOBP, SOD2, SPARCL1, SPON1, SPON2, ST13, STAP2, STK32B, STON1, STUB1, SYNM, TARP, TCL1A, TFAP2C, THY1, TKT, TLE4, TLR4, TMEM100, TMEM158,
TNFAIP6, TNNT1, TREM1, TRPM3, TSPAN12, TTC39A, TUBB2A, TYRP1, VCAN, WASHC4, WDFY3, WNT5A, ZFHX4, ZFPM2, ZHX2, ZNF106, ZNF302

Down-regulated or lower (248):
A2M, AAMDC, ACAT2, ACSL4, ADD3, ADIRF, AFF1, AFP, AGT, AHSG, AKR1C1, AKR1C2, AKR1C3, ALB, ALCAM, ALDH1A1, AMBP, ANXA1, ANXA4, AP3S1, APOA1, APOA2, APOB, APOC1, APOC2,
APOC3, APOE, APOH, AREG, ARL4A, ARMCX2, ARMCX6, ASGR2, ASL, ASPN, BCL10, BEX4, BGN, BHLHE40, BST2, BTG3, C1GALT1, C1QB, C4BPA, C5, CA12, CAMK2N1, CBLB, CCDC92, CCL20,
CCN2, CD40, CDH1, CDKN1A, CEACAM1, CEACAM6, CES1, CFB, CFTR, CLU, CNN3, CNPY3, COBLL1, COMP, CPB2, CSNK1G3, CST3, CTH, CTSB, CTSZ, CXADR, CYB5R1, CYFIP2, CYP1B1, CYP4B1,
CYP51A1, DDIT4, DDX3Y, DENND1B, DEPP1, DHCR24, DHCR7, DKK1, DLK1, DLX5, DNASE1L1, DNASE1L3, EFHD1, EIF1AY, EIF2AK3, ELN, ENC1, ENPP1, EOGT, EPCAM, F2, FABP1, FAM171A1, FBP1, FERMT1,
FGA, FGB, FGG, FGL1, FTH1, GALNT1, GCH1, GPX2, GPX3, GPX7, GTF3A, HAMP, HDAC9, HEBP1, HERPUD1, HGSNAT, HOXD1, HSD17B12, HSPA1A, ID1, IDI1, IFITM1, IGFBP1, INHBA, INSIG2,
ISG15, ISYNA1, ITGA10, ITIH2, JAG1, KDM5D, KLHDC2, KRT19, KRT23, KRT5, LAPTM4B, LEPR, LGMN, LIMS1, LOXL1, LRP8, LTBP2, LXN, LY75, LYZ, MALL, MAN2A1, MICAL2, MMP7, MSMO1,
NADSYN1, NR4A2, NTRK2, NTS, OLFM4, OPN3, ORM1, PAK1, PCSK6, PDGFC, PHF20, PIP4K2C, PIP5K1B, PLS3, PLXND1, PON3, PPM1H, PPP1R3C, PSME4, PTGS2, PTP4A1, PTP4A2, PYCARD, QDPR, QPRT,
R3HDM1, RASA1, RBM15, RBP4, ROBO1, RPIA, RPS27L, RRAS, RRBP1, SAA4, SCGB1A1, SEC31A, SELENBP1, SELENOP, SERPINA1, SERPINA3, SERPINA7, SERPINB1, SERPIND1, SERPINE1, SERPINF1, SERPINI1, SFTPD, SH3TC1, SH3YL1,
SIK1, SLC20A1, SLC30A1, SLC5A6, SLC6A14, SMAD7, SMYD2, SORT1, SPINT2, SPP1, SQLE, STC1, STEAP3, STK26, STN1, STXBP2, TAX1BP3, TCIRG1, TF, TGFB1, TGFBR2, THBS2, TM4SF1, TOB1, TP53I3,
TPST2, TRIM8, TSPAN13, TSPYL5, TTR, TXNDC9, TXNL1, UAP1, UCHL1, UNC50, USP7, UXS1, VAMP8, VEGFA, VTN, WIPI1, XPNPEP1, YME1L1, YPEL5, ZCCHC2, ZFP36L2, ZNF331, ZNF532
